# ritodrine-2635

Organism: Homo sapiens
Source: Harmonizome dataset CMAP Signatures of Differentially Expressed Genes for Small Molecules
Set type: small molecule perturbation
Association: gene-small molecule associations by differential expression of gene following small molecule perturbation
Measurement: gene expression by microarray

Increased expression (99):
- DIMT1 (DIM1 rRNA methyltransferase and ribosome maturation factor)
- CROCC (ciliary rootlet coiled-coil, rootletin)
- NOP16 (NOP16 nucleolar protein)
- SPINK1 (serine peptidase inhibitor Kazal type 1)
- SLIT2 (slit guidance ligand 2)
- RABGAP1L (RAB GTPase activating protein 1 like)
- NR2C1 (nuclear receptor subfamily 2 group C member 1)
- C3 (complement C3)
- AGRN (agrin)
- ARHGAP33 (Rho GTPase activating protein 33)
- WHRN (whirlin)
- KCNS1 (potassium voltage-gated channel modifier subfamily S member 1)
- N4BP2L1 (NEDD4 binding protein 2 like 1)
- TRAF3IP2 (TRAF3 interacting protein 2)
- SLC4A4 (solute carrier family 4 member 4)
- PAPPA2 (pappalysin 2)
- SPOCK3 (SPARC (osteonectin), cwcv and kazal like domains proteoglycan 3)
- SLC24A3 (solute carrier family 24 member 3)
- SLC1A4 (solute carrier family 1 member 4)
- ATP11A (ATPase phospholipid transporting 11A)
- MAX (MYC associated transcriptional regulator X)
- TAFAZZIN (tafazzin, phospholipid-lysophospholipid transacylase)
- EFNB3 (ephrin B3)
- VDR (vitamin D receptor)
- SFI1 (SFI1 centrin binding protein)
- BMP6 (bone morphogenetic protein 6)
- NUDCD3 (NudC domain containing 3)
- CTDSPL (CTD small phosphatase like)
- RANBP10 (RAN binding protein 10)
- RNPEPL1 (arginyl aminopeptidase like 1)
- LTBP2 (latent transforming growth factor beta binding protein 2)
- NDUFA5 (NADH:ubiquinone oxidoreductase subunit A5)
- INPP5J (inositol polyphosphate-5-phosphatase J)
- GYPB (glycophorin B (MNS blood group))
- RBM48 (RNA binding motif protein 48)
- ACADS (acyl-CoA dehydrogenase short chain)
- AGBL2 (AGBL carboxypeptidase 2)
- FGL1 (fibrinogen like 1)
- POSTN (periostin)
- ELOVL5 (ELOVL fatty acid elongase 5)
- DCAF15 (DDB1 and CUL4 associated factor 15)
- SPDEF (SAM pointed domain containing ETS transcription factor)
- CCL19 (C-C motif chemokine ligand 19)
- A4GALT (alpha 1,4-galactosyltransferase (P1PK blood group))
- CHST2 (carbohydrate sulfotransferase 2)
- MTSS2 (MTSS I-BAR domain containing 2)
- MARK4 (microtubule affinity regulating kinase 4)
- ABCA7 (ATP binding cassette subfamily A member 7)
- CCKAR (cholecystokinin A receptor)
- RETREG1 (reticulophagy regulator 1)
- CYP2E1 (cytochrome P450 family 2 subfamily E member 1)
- PCOLCE (procollagen C-endopeptidase enhancer)
- CLBA1 (clathrin binding box of aftiphilin containing 1)
- ERG28 (ergosterol biosynthesis 28 homolog)
- UPK3B (uroplakin 3B)
- TRIM10 (tripartite motif containing 10)
- PCDHGB5 (protocadherin gamma subfamily B, 5)
- STUM (stum, mechanosensory transduction mediator homolog)
- FLJ11292
- CEACAM5 (CEA cell adhesion molecule 5)
- HAS2 (hyaluronan synthase 2)
- GZMK (granzyme K)
- RGS10 (regulator of G protein signaling 10)
- FBXL7 (F-box and leucine rich repeat protein 7)
- TNFRSF25 (TNF receptor superfamily member 25)
- CDADC1 (cytidine and dCMP deaminase domain containing 1)
- PTGDS (prostaglandin D2 synthase)
- AOC2 (amine oxidase copper containing 2)
- PITX2 (paired like homeodomain 2)
- SLC67A1-AS (SLC67A1 antisense RNA)
- BAZ1B (bromodomain adjacent to zinc finger domain 1B)
- ZNF117 (zinc finger protein 117)
- ZNF76 (zinc finger protein 76)
- ABCB6 (ATP binding cassette subfamily B member 6 (LAN blood group))
- CARD14 (caspase recruitment domain family member 14)
- RYR2 (ryanodine receptor 2)
- PPM1F (protein phosphatase, Mg2+/Mn2+ dependent 1F)
- CDKN1C (cyclin dependent kinase inhibitor 1C)
- SRSF7 (serine and arginine rich splicing factor 7)
- ZNF37BP (zinc finger protein 37B, pseudogene)
- CDHR2 (cadherin related family member 2)
- COL4A3 (collagen type IV alpha 3 chain)
- RASL11B (RAS like family 11 member B)
- IQSEC2 (IQ motif and Sec7 domain ArfGEF 2)
- A1CF (APOBEC1 complementation factor)
- RABEP2 (rabaptin, RAB GTPase binding effector protein 2)
- INSR (insulin receptor)
- ABCC3 (ATP binding cassette subfamily C member 3)
- HOXC5 (homeobox C5)
- ADAM23 (ADAM metallopeptidase domain 23)
- IL33R (interleukin 33 receptor)
- ATP1A3 (ATPase Na+/K+ transporting subunit alpha 3)
- PDE4DIP (phosphodiesterase 4D interacting protein)
- FZR1 (fizzy and cell division cycle 20 related 1)
- ICOSLG (inducible T cell costimulator ligand)
- LILRB3 (leukocyte immunoglobulin like receptor B3)
- MAPK8IP3 (mitogen-activated protein kinase 8 interacting protein 3)
- MAP2K3 (mitogen-activated protein kinase kinase 3)
- COL5A1 (collagen type V alpha 1 chain)

Decreased expression (97):
- PPIP5K2 (diphosphoinositol pentakisphosphate kinase 2)
- CDKL3 (cyclin dependent kinase like 3)
- PPT2 (palmitoyl-protein thioesterase 2)
- CCT6B (chaperonin containing TCP1 subunit 6B)
- RPS6KA4 (ribosomal protein S6 kinase A4)
- IRF2 (interferon regulatory factor 2)
- ZNF141 (zinc finger protein 141)
- GID4 (GID complex subunit 4 homolog)
- ZNF446 (zinc finger protein 446)
- PTDSS2 (phosphatidylserine synthase 2)
- SLCO4A1 (solute carrier organic anion transporter family member 4A1)
- CHML (CHM like Rab escort protein)
- ALPK1 (alpha kinase 1)
- CYP20A1 (cytochrome P450 family 20 subfamily A member 1)
- MTNAP1 (mitochondrial nucleoid associated protein 1)
- CEBPA (CCAAT enhancer binding protein alpha)
- ZBTB10 (zinc finger and BTB domain containing 10)
- DDX6 (DEAD-box helicase 6)
- RBL1 (RB transcriptional corepressor like 1)
- THBS3 (thrombospondin 3)
- ZNF574 (zinc finger protein 574)
- RABL3 (RAB, member of RAS oncogene family like 3)
- PEX26 (peroxisomal biogenesis factor 26)
- PRSS16 (serine protease 16)
- NIPAL2 (NIPA like domain containing 2)
- TSPAN1 (tetraspanin 1)
- ASB9 (ankyrin repeat and SOCS box containing 9)
- SPINK5 (serine peptidase inhibitor Kazal type 5)
- GAMT (guanidinoacetate N-methyltransferase)
- WDR4 (WDR4 tRNA N7-guanosine methyltransferase non-catalytic subunit)
- RAB3IL1 (RAB3A interacting protein like 1)
- ULBP2 (UL16 binding protein 2)
- ZNF492 (zinc finger protein 492)
- TRAPPC14 (trafficking protein particle complex subunit 14)
- CWC25 (CWC25 spliceosome associated protein)
- CHKB (choline kinase beta)
- RCOR3 (REST corepressor 3)
- ZNF552 (zinc finger protein 552)
- CYP27B1 (cytochrome P450 family 27 subfamily B member 1)
- LRP5L (LDL receptor related protein 5 like (pseudogene))
- ZNF675 (zinc finger protein 675)
- KYAT1 (kynurenine aminotransferase 1)
- GTF2I (general transcription factor IIi)
- CTSK (cathepsin K)
- TGFB3 (transforming growth factor beta 3)
- BIRC7 (baculoviral IAP repeat containing 7)
- PLEKHO2 (pleckstrin homology domain containing O2)
- RNASEL (ribonuclease L)
- LIG4 (DNA ligase 4)
- HOXC10 (homeobox C10)
- MECR (mitochondrial trans-2-enoyl-CoA reductase)
- RNF122 (ring finger protein 122)
- WDR19 (WD repeat domain 19)
- LY6G6C (lymphocyte antigen 6 family member G6C)
- ALKBH4 (alkB homolog 4, lysine demethylase)
- AZI2 (5-azacytidine induced 2)
- FLCN (folliculin)
- C19orf73 (chromosome 19 open reading frame 73)
- ANKS1A (ankyrin repeat and sterile alpha motif domain containing 1A)
- ITPRID2 (ITPR interacting domain containing 2)
- WLS (Wnt ligand secretion mediator)
- ENTPD7 (ectonucleoside triphosphate diphosphohydrolase 7)
- ZFTA (zinc finger translocation associated)
- TXLNG (taxilin gamma)
- ANKFY1 (ankyrin repeat and FYVE domain containing 1)
- NDE1 (nudE neurodevelopment protein 1)
- AKR1C3 (aldo-keto reductase family 1 member C3)
- ZNF573 (zinc finger protein 573)
- WDR91 (WD repeat domain 91)
- RBBP5 (RB binding protein 5, histone lysine methyltransferase complex subunit)
- ZNF324 (zinc finger protein 324)
- CHST7 (carbohydrate sulfotransferase 7)
- CITED2 (Cbp/p300 interacting transactivator with ED-rich tail 2)
- ZNF767P (zinc finger family member 767, pseudogene)
- NPM3 (nucleophosmin/nucleoplasmin 3)
- EXOC5 (exocyst complex component 5)
- RHBDF2 (rhomboid 5 homolog 2)
- TGIF1 (TGFB induced factor homeobox 1)
- RP2 (RP2 activator of ARL3 GTPase)
- KLF3 (KLF transcription factor 3)
- ABHD4 (abhydrolase domain containing 4, N-acyl phospholipase B)
- DDIT3 (DNA damage inducible transcript 3)
- LRIF1 (ligand dependent nuclear receptor interacting factor 1)
- TBL1XR1 (TBL1X/Y related 1)
- TBC1D31 (TBC1 domain family member 31)
- PELI1 (pellino E3 ubiquitin protein ligase 1)
- ACSF2 (acyl-CoA synthetase family member 2)
- RGS17 (regulator of G protein signaling 17)
- TMC7 (transmembrane channel like 7)
- PHC1 (polyhomeotic homolog 1)
- SLC35C1 (solute carrier family 35 member C1)
- PIGZ (phosphatidylinositol glycan anchor biosynthesis class Z (Gwada blood group))
- RNF19A (ring finger protein 19A, RBR E3 ubiquitin protein ligase)
- TAF4B (TATA-box binding protein associated factor 4b)
- CLEC16A (C-type lectin domain containing 16A)
- PCYT2 (phosphate cytidylyltransferase 2, ethanolamine)
- OBI1 (ORC ubiquitin ligase 1)
